# GSE89018_1_v_14_cry2_mouse

Organism: Mus musculus (genes given as human orthologs)
Source: Harmonizome dataset RummaGEO Gene Perturbation Signatures
Set type: gene perturbation
Association: gene-gene perturbation associations by differential expression of genes across RNA-seq samples from NCBI GEO
Measurement: gene expression by RNA-seq

r143 wildtype mouse embryonic fibroblast hours dexamethasone 20 vs r143 cry2 knockout mouse embryonic fibroblast hours dexamethasone (RummaGEO, )

Decreased expression (737):
ABCA5, ABLIM3, ACTA1, ADAMTS10, ADAMTS12, ADAMTS2, ADAMTSL4, ADCY1, ADCY2, ADCY5, ADIPOR1, ADSS1, AEBP1, AFAP1, AFG1L, AGPAT3, AIDA, AK1, AKT2, ALCAM, ALDH1L2, ALDH6A1, ANG, ANGPT4, ANXA11,
AP3D1, AP3S1, APBB2, AQP1, ARFGEF2, ARHGAP10, ARHGAP22, ARHGEF25, ARHGEF5, ARHGEF7, ARL8A, ARRDC1, ASAH1, ASPN, ATF5, ATF6, ATG12, ATG4A, ATL1, ATL3, ATOSB, ATP10A, ATP2A3, ATP6V0B, ATP6V0C,
ATP6V1E1, ATP6V1G1, ATP8B2, ATXN7L3, AXL, AZIN2, B3GALNT2, B4GALT1, B4GAT1, BAIAP2, BAZ2A, BCAM, BCL2L2, BEND6, BGN, BID, BLCAP, BROX, C18orf32, C1QTNF5, C5orf15, CACNA2D1, CACNG7, CACUL1, CADM4,
CALM1, CALM3, CALR, CALU, CAMK2D, CAMKK1, CAP1, CAPN2, CAPNS1, CARD19, CARS1, CASQ2, CCDC6, CCDC80, CCDC88C, CCN4, CCN5, CD248, CD63, CDK14, CDKL2, CDKN1C, CDKN2B, CDO1, CDS2,
CEBPG, CELF2, CEMIP2, CERS2, CFLAR, CGREF1, CHMP3, CHP1, CHPF2, CHST3, CLEC14A, CLIC4, CLIP2, CLTA, CNN2, CNST, COL10A1, COL12A1, COL14A1, COL1A1, COL1A2, COL3A1, COL4A1, COL4A2, COL5A1,
COL5A2, COPS9, COXFA4L2, CPEB1, CPEB2, CPEB4, CPT1A, CRABP1, CRAT, CREB3L1, CREBL2, CREBRF, CRIM1, CRIP2, CRYBG3, CSF1, CSPG4, CSRP2, CTBS, CTDSP2, CTSD, CTSL, CTTN, CUEDC1, CYB5R1,
CYB5R3, CYP20A1, CYTH3, DACT3, DAG1, DAP, DBNDD2, DCAF6, DCTN2, DCUN1D3, DDIT3, DDR2, DECR2, DEGS1, DEPTOR, DES, DESI2, DIP2A, DLG5, DMPK, DNAAF9, DNAJA4, DNAJB12, DNAJB14, DNAJC10,
DNM2, DOCK9, DOK1, DOP1B, DRAP1, DSE, DSTYK, DUSP4, DYNC1LI1, DYNLRB1, EBF1, EBF4, ECE1, ECM1, EDEM3, EEF2K, EFEMP1, EFEMP2, EFNA3, EHD3, EIF3J, EIF4EBP1, EMC7, EML1, EML2,
EMP1, EMP2, EN1, ENG, ENO3, ENTPD5, ENTREP3, EPHA3, EPHB3, EPS8, EPS8L2, ERLN, ERO1A, ESYT1, ESYT2, EXTL3, F11R, FABP4, FADS3, FAM117B, FAM20B, FAM3A, FAS, FBLN5, FBXL20,
FGF2, FHIP1A, FHIP2A, FHL5, FIBIN, FKBP10, FKBP9, FLII, FLOT1, FMO3, FMOD, FN1, FOXF1, FOXL1, FOXS1, FPGT, FRK, FRS2, FSTL3, FTH1, FTL, GAB2, GABARAPL1, GADD45G, GALNT1,
GALNT2, GALNT3, GARRE1, GATA2, GATA3, GBA1, GHITM, GJA3, GLT8D1, GNAQ, GNG2, GNS, GPR176, GREM2, GSTO1, GULP1, HABP4, HDAC4, HID1, HIP1, HIPK1, HIPK3, HIVEP1, HM13, HOXA7,
HOXB9, HOXC13, HOXC4, HOXC5, HOXC6, HOXC8, HR, HS1BP3, HSPB7, HSPB8, HTATIP2, ICA1L, IDUA, IGFBP6, IGFBP7, IGIP, IKBKG, IL2RG, INPP5A, INSIG2, IQGAP1, IRX2, ITGA11, ITGA7, ITGA8,
ITGA9, ITGAV, ITGB1, ITGBL1, ITM2B, ITM2C, ITPRID2, ITPRIP, IVD, JADE1, JAM2, JCAD, KALRN, KCNA5, KCNF1, KCNJ15, KDELR1, KDSR, KIF1A, KIF21B, KIFBP, KLF15, KLHL30, KRCC1, LAMC1,
LEPROTL1, LGALSL, LIMS2, LIPA, LMBRD1, LOX, LOXL1, LOXL3, LOXL4, LRIG1, LRP1, LTBP1, LTBP3, LUZP1, LXN, LYNX1, LYST, MAN2B2, MAOB, MAP1LC3B, MAP3K6, MAP6, MAPK13, MAPKAPK3, MARCHF8,
MARK1, MARK4, MARVELD1, MASP1, MATCAP2, MBNL1, MCAM, MCFD2, MCU, MDFIC, MED13L, MEF2D, MERTK, MFAP3L, MFAP5, MFSD11, MGST3, MICU1, MID2, MINDY2, MINDY3, MMP14, MMP23B, MOB2, MOGAT2,
MON2, MPP1, MPP7, MROH1, MSRB3, MTHFR, MTMR3, MUSTN1, MXD4, MXRA7, MXRA8, MYL6, MYLK, MYO1C, MYO1D, MYO1E, MYORG, NAB2, NAGLU, NARF, NBEAL1, NBL1, NCOA4, NDFIP2, NDN,
NDRG4, NDUFA7, NECTIN3, NEDD9, NEK6, NEK7, NEK9, NENF, NEO1, NFATC1, NFE2L1, NFE2L2, NGF, NHS, NIBAN1, NIBAN2, NID1, NID2, NKIRAS2, NOTCH3, NOTCH4, NOX4, NPC1, NPC2, NPDC1,
NR2F2, NRN1, NRP1, NUCB2, NUPR1, NUTF2, OAF, OLFML2B, ORAI2, ORMDL3, OSBPL5, OSTF1, OTUB2, P2RX4, P2RY6, P3H3, P4HA1, P4HA2, PAK1, PAK3, PAPPA, PAPSS2, PARP3, PAX1, PBX1,
PCDH1, PCDH11X, PCDHGC3, PCGF5, PCOLCE, PDE2A, PDGFA, PDGFRA, PDGFRB, PDHA1, PDK4, PDLIM1, PDLIM2, PDRG1, PEA15, PEAR1, PEDS1, PELI2, PFKP, PGM5, PI15, PITPNA, PKD1, PKIA, PLA2R1,
PLAC9, PLCD1, PLCL1, PLCXD2, PLEKHB2, PLEKHG1, PLEKHJ1, PLIN4, PLOD2, PLXNA4, PMP22, POFUT2, PON3, POSTN, PPM1E, PPME1, PPP1R14A, PPP1R3A, PRAG1, PRELP, PREX2, PRKAA2, PRKAB2, PRKACB, PRKAR1B,
PRR5L, PRRX1, PRSS23, PRUNE2, PSAP, PSMB5, PTGFRN, PTH1R, PTN, PTPRB, PTPRN, PTTG1IP, PWWP3B, QSOX1, RAB31, RAB3IP, RAB5B, RAB7A, RAMP1, RAPGEF3, RARRES1, RASA4, RASGRP1, RASSF3, RB1CC1,
RBMS3, RBPMS2, RCN3, RCSD1, REEP3, RELT, RET, RFLNB, RFTN1, RFTN2, RGS5, RHBDD1, RHBDF1, RHBDL1, RHOA, RHOBTB1, RHOJ, RIC8A, RIOK3, RIPK3, RNASE4, RNF128, RNF141, RNF24, RNF41,
ROCK2, ROR1, RPS27A, RPS6KA2, RRAS, RSPO3, RTL3, RUSC1, RXRA, RXYLT1, S100A13, SACK1H, SAMD4A, SAMD8, SARAF, SARS1, SASH1, SCAMP2, SCPEP1, SCRN1, SCYL1, SECISBP2L, SEL1L, SELENOM, SELP,
SEPTIN8, SEPTIN9, SERINC1, SERINC2, SERINC3, SERPINF1, SETD7, SFXN3, SGCD, SGCE, SGPL1, SH3BP4, SH3GLB1, SHMT2, SIL1, SIX4, SLC17A9, SLC1A4, SLC26A1, SLC2A10, SLC2A13, SLC30A7, SLC38A10, SLC38A12, SLC39A14,
SLC41A2, SLC45A3, SLC48A1, SLC6A6, SLC6A8, SLC7A3, SLC9A6, SLITRK5, SMARCD3, SMOC1, SMPD1, SNAP23, SNAP29, SNED1, SNRK, SNRPN, SNTA1, SNX18, SNX9, SOCS5, SOST, SOX5, SPARC, SPSB1, SQSTM1,
SRR, ST3GAL5, STAT2, STAT6, STEAP2, STIM1, STK25, STK40, STX2, STX7, STYXL2, SUMF1, SUSD2, SUSD5, SUSD6, SVIL, SYAP1, SYDE1, SYNC, SYNPO, SYNPO2, SYNPO2L, TAOK3, TBC1D9B, TBCEL,
TBX1, TBX20, TCTA, TDRD7, TGFB2, THBS1, THRA, THY1, TIMM17A, TIMP2, TJP2, TLN2, TM4SF1, TMBIM1, TMCC3, TMEM119, TMEM120A, TMEM127, TMEM131, TMEM150A, TMEM151A, TMEM181, TMEM252, TMEM254, TMEM33,
TMEM88, TMPRSS7, TMTC1, TMTC3, TNFAIP2, TNFRSF1A, TNFRSF1B, TNIP1, TNNI3K, TOM1L1, TOM1L2, TOR3A, TOX4, TPGS1, TPM2, TPRG1L, TRAK2, TRAM2, TRIM16, TSC22D3, TSC22D4, TSPAN2, TTC12, TTLL7, TUBB2A,
TWIST2, TXNIP, UBE2G2, UCHL1, UHMK1, ULBP1, VAPB, VCAM1, VIM, VPS26A, VPS53, VTI1B, VWA8, WASHC4, WBP1L, WDFY2, WDR1, WIPI1, WLS, WWP1, WWP2, XK, YPEL5, ZBTB16, ZBTB4,
ZBTB7A, ZC2HC1A, ZDHHC2, ZDHHC5, ZEB2, ZFAND2A, ZFAND3, ZFYVE27, ZNF182, ZNF521, ZNRF2, ZSWIM6

Study: GSE89018
Link: https://rummageo.com/term-search?q=GSE89018
